# Bmp Taz-Hippo Vegf-Mediated Angiogenesis GSE82106 1

Organism: Mus musculus
Source: Enrichr library RNAseq Automatic GEO Signatures Mouse
Set type: genes differentially expressed between conditions of a GEO RNA-seq study

Up-regulated or higher (250):
9030619P08Rik, A1cf, Abat, Acbd5, Acod1, Acsm3, Adipor2, Aifm1, Akr1c12, Akr1c13, Akr1c14, Akr1c19, Akr1c20, Akr1d1, Aldh1a1, Aldh1a7, Aldh3a2, Aox1, Apol10a, Apol10b, Apol9a, Apol9b, Aqp4, Art3, Atp2b2,
Baat, BC023105, Bpnt1, C2, Ca14, Ca3, Cd1d1, Cd274, Cd8a, Cdc34, Cdcp1, Cdkn1a, Ces1d, Ces2e, Cgnl1, CH25-588N10.2, Chpt1, Ciita, Clec4e, Cmpk2, Cox15, Crat, Creg1, Creld2, Cxcl10,
Cxcl11, Cxcl2, Cxcl9, Cyp1a2, Cyp2a22, Cyp2a5, Cyp2c38, Cyp2c67, Cyp3a25, Cyp3a59, Cyp4a12a, Cyp4a32, Dclre1a, Ddc, Dglucy, Dio1, Dnase1l3, Dpys, Dtx3l, Eci1, Lbp, Enpp4, Enpp5, Entpd5, Hlf,
Ephx2, Erap1, F8, F830016B08Rik, Fam13a, Fgl2, Fitm2, Gbe1, Gbp10, Gbp2, Gbp3, Gbp4, Gbp5, Gbp6, Gbp7, Gbp9, Gfm1, Gk, Glul, Gm11879, Gm12185, Gm12250, Gm43302, Gm4841, Gm4956,
Gm5970, Gsta1, Gvin1, Gzmb, H2-D1, H2-K1, H2-Q4, H2-Q6, H2-Q7, H2-T22, H2-T23, Hacd3, Hadh, Hapln1, Hectd2, Herc6, Hopx, Hpgd, Hspd1, Hsph1, Idh1, Ifi27, Ifi47, Ifit3, Ifit3b,
Igtp, Iigp1, Iigp1c, Il1rn, Ildr2, Irf1, Irf7, Irgm1, Irgm2, Klhdc7a, Kmo, Lcn2, Ldhd, Leap2, Lrp2bp, Lrpprc, Ly6a, Ly75, Lyst, Maob, Map7, Meiob, Mlec, Mmp19, Mpeg1,
Mpzl2, Ms4a4c, Mttp, Mup2, Mx1, Myo5b, Narf, Nek1, Nxpe2, Oat, Pak1ip1, Parp10, Parp11, Parp14, Parp9, Pbld2, Pde3b, Pdhb, Pdilt, Pecr, Pex11a, Pgap2, Pgap6, Pgrmc1, Pid1,
Ppfibp2, Ppp1r3c, Prg4, Psma7, Psmb8, Psmb9, Psme1, Psme2, Pxylp1, Rars2, Retsat, Rhbg, Rmdn3, Rnase4, Rsad2, Rtp3, Saa1, Saa2, Saa3, Saa4, Samhd1, Sema5b, Serpina7, Slamf7, Slc13a3,
Slc16a10, Slc16a7, Slc17a3, Slc17a8, Slc1a2, Slc22a1, Slc23a1, Gda, Slc25a17, Slc29a3, Slc35e2, Slco1b2, Slfn1, Slfn4, Snx10, Stat1, Taco1, Tap1, Tapbp, Tbc1d24, Tcea3, Me1, Tedc2, Tenm3, Tgtp1,
Tgtp2, Thrb, Tiam2, Timm9, Tlr5, Tmie, Trp53inp1, Tsku, Ttc41, Txlng, Ubd, Ugdh, Ugt1a6a, Ugt2b1, Ugt2b34, Ugt2b35, Ugt2b36, Ugt2b5, Umps, Usp10, Vnn1, Wnt2, Wwc1, Xrcc5, Zbp1

Down-regulated or lower (250):
Abcc9, Acta2, Adamts1, Adamts9, Adarb1, Add2, Adgrf5, Adgrg3, Adgrl1, Adgrl4, Afap1l1, Akap12, Amotl1, Ankrd50, Apbb2, Apold1, Arhgap31, Armcx2, Asb4, Bmp2, Btnl9, C1qtnf1, Calcrl, Cavin1, Cavin2,
Cavin3, Ccdc80, Ccdc9b, Ccnd1, Cd34, Cd38, Cd93, Cdh5, Cemip2, Ckap4, Clec1a, Clec4f, Col14a1, Col1a1, Col1a2, Col3a1, Col4a1, Col4a2, Col5a1, Col5a2, Col6a2, Col6a3, Copg2, Csgalnact1, Cttnbp2nl,
Cygb, Cyyr1, Dab2, Dab2ip, Dbn1, Cit, Dlc1, Dll4, Dpysl3, Ednrb, Eeig2, Efnb2, Ehd2, Ehd3, Emcn, Eml1, Emp1, Eogt, Erg, Esam, Esm1, Ets1, Exoc3l2, Fabp4, Fam117b,
Fam167b, Fam171a1, Fat4, Fbn1, Fgd5, Fhl1, Filip1, Fli1, Flt1, Flt4, Fstl1, Fyn, Garre1, Gimap6, Gja1, Gnb4, Gpihbp1, Gpr183, Grb10, Grhl1, Gucy1a1, Hbegf, Hecw2, Heph, Heyl,
Hip1, Hlx, Hmcn1, Hmga2, Hspg2, Icam2, Id1, Igf1r, Igfbp3, Insl3, Ints6l, Itga6, Itga8, Itpkb, Jcad, Jup, Kcne3, Elk3, Kcnj2, Kctd12b, Kdr, Kitl, Klhl4, Lama2, Lama4,
Lamb1, Lamc1, Ldb2, Limch1, Loxl2, Lpar4, Lrrc32, Lrrc8c, Maged2, Map1b, Map4k4, Mcam, Mecom, Mef2c, Meis1, Meis2, Mest, Mex3a, Mmrn2, Msrb3, Myadm, Myct1, Myh11, Nav1, Nbea,
Nes, Ngfr, Nherf2, Nhsl2, Nid1, Nid2, Nos3, Notch4, Nova2, Nrarp, Nrp1, Nxn, Oit3, Pcdh12, Pcdh17, Pcdh18, Pde3a, Pdgfa, Pea15a, Pear1, Peg10, Phactr2, Piezo2, Plagl1, Plat,
Plekho1, Plk2, Plxnd1, Podxl, Postn, Ppic, Prdm1, Prelp, Prkg1, Prnd, Prrg3, Ptp4a3, Ptpn14, Pxdn, Rab3b, Rapgef3, Rasgrp3, Rasip1, Rgl1, Rgs4, Rgs5, Rhoj, Rnf144a, S1pr3, Sema3f,
Sema6a, Sema6d, Septin8, Serpinb6a, Serpinh1, Sez6l2, Spp1, Shank3, Slc43a2, Slc45a4, Snrk, Sox11, Sox17, Sox4, Sparc, Sptbn1, St6galnac3, Stard8, Stard9, Stc1, Syn3, Tal1, Tanc1, Tbx2, Tbx20,
Tcaf1, Tcf4, Tfpi, Tie1, Timp3, Tm4sf1, Tmem204, Tmem47, Tnfaip1, Tox2, Trib2, Trim16, Trp53i11, Tspan15, Ttc28, Uaca, Unc5b, Ushbp1, Vash1, Vegfc, Vim, Vstm4, Wwtr1, Xylt1, Zfp532

Study: GSE82106
